LJP006 PC3 24H-PHA-793887-1.11
Homo sapiens, Enrichr library LINCS L1000 Chem Pert

Set type: genes differentially expressed after treatment with a drug or compound
Resource: https://clue.io/

Up-regulated or higher (73):
SAT1, PIGG, SQLE, LAPTM4B, FAM30A, OBSL1, TSPAN13, JCHAIN, DUSP5, LAMB1, UCHL1, SERPINI1, IGKC, MARCHF6, TNNT1, IGLV3-19, RAB31, LCN2, ID4, NXN, SPAG4, FHL1, TIAM1, NTRK2, LGMN,
S100P, ADIRF, NBL1, ISLR, EPCAM, CCL5, ETNK1, STK10, SEL1L3, CFB, LPIN1, ZBTB20, NID2, CCDC92, KRT19, KRT18, IGKV1-5, NLRP2, PEG10, OPN3, ITM2C, SERPINA3, FADS3, TCEAL9, SRSF11,
SERPINE2, NQO1, PGGHG, G6PD, CCP110, ADD3, TARP, IGF1R, SPINK2, CTSW, DSP, GUSBP11, IGLJ3, DUSP1, SPINT2, KRT8, MXI1, UGDH, RUNX3, CDKN1A, RGS1, GCLC, FOLR1

Down-regulated or lower (48):
PARP2, SPRY2, RND3, RNF130, SERPINE1, CDC42BPA, DPYD, ATP6V1D, CCNF, TNC, CXCR4, CHGB, PLBD1, STC1, ENPP2, POLR1D, SPC25, ANP32E, KRT15, PNMA2, PLK1, SYNCRIP, HAUS4, COPS7A, EFEMP1,
CCNA2, LRIG1, EIF3E, TMEM176B, FABP6, IFI16, CD14, TRIM29, CCNB1IP1, TMEM47, MMP1, JADE2, MAFB, TCN1, IFIT1, TOP2A, TTK, GRB14, CA2, MME, DPYSL2, CHEK1, APEX1
